# TAK-901_KATO III

Organism: Homo sapiens
Source: Harmonizome dataset Tahoe Therapeutics Tahoe 100M Perturbation Atlas
Set type: drug perturbation
Association: gene-drug perturbation associations by differential expression of gene following drug perturbation
Measurement: gene expression by RNA-seq

TAK-901 perturbation in KATO III cell line (Tahoe Therapeutics)

Increased expression (100):
LMO7, CTNNB1, SPTBN1, B2M, TMC5, ANXA2, FTH1, RNF213, MACC1, MYOF, MYH9, SRRM2, HSP90AA1, PTPRK, SMAD3, GDA, VMP1, LPP, GPRC5A, FAT1, DSPP, AKAP13, UBE2H, TBL1XR1, NCEH1,
DST, MBNL1, SPATS2L, ITGA2, VEGFA, CLDN4, TNFRSF21, PCSK5, CD2AP, SEPTIN9, HSP90AB1, MBNL2, TXNRD1, EZR, ANXA1, RBM47, TJP1, NEDD4L, MGAT5, ARHGEF12, EPS8, BIRC3, SHROOM3, SH3RF1, HNRNPA1,
ADAM9, CXCL5, HDAC9, KRT19, MCU, POTEF, SLTM, RALGAPA2, HYOU1, AHR, EXT1, HSPA8, TXNIP, RASEF, UGCG, SGMS2, PRPF8, ST14, UBASH3B, APLP2, CARMIL1, ITGA6, AFDN, KRT18, TMEM45B,
ANXA11, SIK3, PRRC2C, TSPAN3, DSCAM, PLEC, EXPH5, LIPH, PLS1, IGF2BP2, HIVEP2, EIF4G1, AKAP9, LIMA1, RPS3, SAMD9, ZNF292, MACF1, STK24, CLMN, COBL, AGR3, ADGRF1, CRIM1, SET

Decreased expression (100):
HSPA5, NPSR1, FGFR2, HSP90B1, PTMA, AGR2, TPT1, MAML2, AGAP1, SLC38A1, TMEM123, GFPT1, CEACAM6, GMDS, RPLP1, S100A6, HM13, KLHL29, RPL34, RPS24, IARS1, RPL35A, TMSB10, GNAS, WARS1,
SLCO1B3-SLCO1B7, TES, WDR45B, NIBAN1, PDIA4, TANC1, EHBP1, GAPDH, CAPN8, FTL, COPB2, RAB1A, CANX, SCD, SLCO1B3, HDLBP, DLC1, CCND1, TRPS1, ATF5, HMGB1, RPL23, H1-0, RTN3, MTHFD1L,
PGK1, MORF4L2, RAD51B, EIF4G3, EGLN3, NDRG1, HLA-E, TFRC, ARHGAP29, AREG, RPS21, SEC31A, ATXN1, LMAN1, BACE2, RPL12, ZCCHC7, DEK, KDM3A, RPS25, SLC31A1, TPM4, RPS8, RPL38, PPIB,
GLG1, GARS1, SLC6A14, CUX1, ANLN, SLC7A1, MYL12A, P4HB, PYGB, EIF2S2, COTL1, S100A10, SRPRA, ASNS, RPL39, HERPUD1, FBXO11, TTC3, YWHAB, IER3, VCL, HLA-C, SLC38A2, CEMIP, SEL1L
